Organism: Homo sapiens
Source: Enrichr library L1000 Kinase and GPCR Perturbations
Set type: genes differentially expressed after knockdown, knockout, mutation or overexpression of the named gene
Resource: https://clue.io/

Up-regulated or higher (300):
ABCD2, ABHD6, ABHD8, ABL2, ADAM18, ADAM2, ADAM29, ADCYAP1R1, ADGRB3, AGGF1, AKAP8L, AKIRIN2-AS1, ALPI, AMBRA1, ANKRD26, ANKS1B, AP4E1, APC, APOBEC3F, ARID4B, ARL15, ATP8B3, ATPAF2, B3GALT5, BARX2,
BCORL1, BLZF1, BMAL1, BTRC, C2CD2L, CADM4, CATSPERB, CCDC40, CCDC57, CDADC1, CDK20, CEP104, CERNA1, CFAP68, CHRD, CHRNA3, CHRNB4, CLP1, CLTC, CMA1, CNNM1, CNOT4, COL4A4, COPS7B, CPLX2,
CRH, CRHR2, CTIF, CUL9, CYLC1, CYP2U1, CYP2W1, DCHS2, DELEC1, DEXI, DIAPH2-AS1, DKFZP434C153, DLGAP2, DNAAF5, DNAJC28, DOCK5, DOCK6, DOLK, DOP1A, DRD3, DUX4L8, DYNC2I1, EFR3B, EPHA3, EPM2A,
ERICH1, ERMAP, ESRRB, EVI5, FAM53C, FBXL18, FIG4, FLJ11292, FMO4, FN3K, FOXN2, FSCN2, FZR1, GARNL3, GDNF, GFRA2, GH2, GLRA1, GMEB2, GNRHR, GOLGA8G, GP5, GPLD1, GPR107, GPR50,
GRIN2B, GRIN2C, GTPBP1, GUCY2C, H2AC18, HCFC2, HCRTR1, HEPH, HERC4, HES2, HEXA-AS1, HMGCS1, HOXA6, HOXD9, HPS1, HRH4, HSD17B3, HTT, IFNA6, IFT54, IQCE, IRS4, KAT6A, KDM4A, KLHL20,
KLHL35, KLK15, KRT12, KRT33A, L3MBTL1, LATS1, LCOR, LINC00115, LINC00837, LINC01558, LOC100093698, LOC100127886, LOC100130331, LOC100131298, LOC145678, LOC155060, LOC644450, LOC646934, LRIT1, LUZP1, MAGEB4, MAP2K5, MAPK8IP3, MATN4, MBL1P,
MCOLN1, MED27, MKRN7P, MLL4, MORC1, MPL, MROH9, MTM1, MTMR8, MYH15, NELFA, NEURL1, NEUROG3, NOP14-AS1, NPY2R, NTNG1, NUDT18, OLFML1, OPRK1, OR2F1, OR7E19P, OSGIN2, OTOF, P2RY1, PAPOLG,
PAX7, PCDH11X, PCDHB17P, PDE12, PDX1, PHF3, PHF7, PIN1P1, PIWIL1, PIWIL2, PKD2L2, PKLR, POLR2A, POU3F4, PPARA, PPP2R5B, PPP4R2, PRDM16, PRKN, PRO2964, PSG1, PSORS1C1, PTPN21, RAB3A, RALGDS,
RALGPS1, RASSF8, RBM26, RBM34, RBM48, RBMXL2, RFPL3S, RFX3, RGS12, RGS6, RMND5A, RNF6, RNF8, RPL23AP53, RPS28, RPS2P45, RRAGB, RREB1, RSRC2, SAFB, SAFB2, SBNO1, SCN11A, SCN4A, SETD2,
SIRT4, SIRT7, SLC12A4, SLC18A3, SLC25A30, SLC25A42, SLC4A10, SLC6A11, SLIT3, SMIM2, SPACA1, SPAM1, SPATA1, SPATA31C2, SPATA6L, SPPL2B, SPR, ST7L, STAMBPL1, SYDE1, TBX1, TCL6, TEX15, THPO, THRA,
TLL2, TMEM74B, TNKS, TPT1, TRADD, TRAF6, TRBV10-2, TRPC3, TSBP1, TSKS, TTC22, UBQLN3, UBXN1, UNC5C, USP12, USP29, USP7, VENTXP1, VPS11, VPS13A, VPS13B, VPS13C, VPS53, VRK3, VSX1,
WBP4, WRNIP1, XIAP, ZBTB33, ZBTB39, ZBTB40, ZBTB7A, ZFHX2, ZFP64, ZNF132, ZNF142, ZNF174, ZNF205-AS1, ZNF225, ZNF234, ZNF236, ZNF343, ZNF442, ZNF460, ZNF467, ZNF484, ZNF764, ZNF770, ZSCAN12, ZSCAN32

Down-regulated or lower (300):
NPPA NOL6 CHRNA6 MRPS16 KIR2DS1 NARS2 ASCC1 IFNA10 KIF2C MYOG RPS10 GABRR2 RSPH14 CCKAR RPL29 ATG10 YME1L1 WDR4 HS3ST3B1 OR6A2 LIMD1 RPL24 SMG9 L2HGDH SLC2A4RG
RRP7A PUF60 KREMEN2 SEMA6B HTR1A USP22 LIM2 IL4R CEND1 OR12D3 SLC22A17 KIF4A NPFFR1 KIR2DL1 RPL23A PARP2 NRL TTK NAGLU CCNB2 CCHCR1 KCNC4 DPF1 GET1 SLC8A1
KCNA1 ANXA7 MEIS3P1 SNRPC KCNJ5 FMNL1 KIF15 RPS7 TMEM39B CCDC71 RGSL1 IL27RA PCNP TAF6L TMCO6 ARMC6 PDLIM5 ABCE1 PRSS23 JRK TAF4B SSX7 H4C4 CDC25C RPL10A
NT5DC3 ARHGEF15 GJA8 RCVRN IMPG2 CCDC51 MUTYH YY1 PRAMEF12 GPR31 PSME2 CCDC33 RPS18 BCR TPT1P8 CRYZ CALU ARL3 PDS5A KRT83 LINC01565 PHLDB1 MRPS18B POLR2C MPP3
ADAM19 PRSS53 NEMP1 TOB1 MRPL12 PGRMC1 FGF16 KCNE2 RAD51 HECW1 CGGBP1 LOC100131510 NUP85 FBXW10B RRP9 MYL7 TCF20 OR1D2 RPS4X CZIB SMYD5 LOC79999 TGFB1 B4GALT7 MTNR1B
MPZL1 PIDD1 CHRNE DONSON TBC1D29P HSPBP1 PSIP1 ATF2 LGI2 NR2F6 OSM NLRP3 TTC31 GGTLC2 RPS21 OR7E156P CALCR HLA-DOA BUB1 MTCL2 THRB GRM8 MYC HLCS ZIC4
MCFD2 DDX18 MTHFD1 GJD2 MMP27 PVT1 FDFT1 FAM66D MFNG CHAF1B GRID2 RPS27 GABRG2 LAMA4 RPS3A PCDHB1 TACR1 NUMB KIR2DS3 LOC100131825 TBC1D31 IMPDH2 CENPN OSGEPL1 NCAPG
SLC19A4P NEIL3 IFNA4 RPL30 RPS6 PEX10 HAUS5 IBSP C3orf36 LGALS13 GUCA1B MTFR1 ANXA2P3 ADAM30 PTPN14 EXOSC5 MAPK4 ZNF154 CCZ1 C14orf93 MAMLD1 GP6 OVOL2 RPL12 ELK4
NHLH1 ANAPC1 RARB TUB BRME1 KNTC1 TEX13B TNK2 UBA2 TAF1 MTOR TFAP4 MDC1 FOXE3 ZNF76 RIN3 PDPR OR7C1 GPR12 NCKIPSD SLC10A3 RPL8 JPT2 SYPL1 CENPI
YIF1B CDC7 COX10 SH3TC2 ABCB8 ZNF280B RPL19 DLK2 CTSD RPL23AP32 RPS6KA6 APOL5 ABI2 DRD5 TRAIP PRR3 NUP88 IFNA21 RFC1 ERCC1 HFE COA1 PCNA PCDHGA9 POLDIP3
FAM86C1P IFNAR2 MIF BRSK2 KIF18B GTPBP8 RPS24 EMILIN2 LAIR1 MECR ECE2 STIL SSR1 TNFRSF10D TRAP1 SOX10 ZKSCAN3 RPL9 INCENP CCDC177 NEU3 PIK3R5 INE1 VAT1 TRIM27
GART CBL KRTAP5-9 CSF2RA OR1F2P IFRD2 RPL41 CSF1 GCDH EHMT2 NOCT METRN POLR2D SOX2 P2RX7 SIGLEC7 TAS2R13 PLD1 LOC730227 ZFR2 PSME3 KCNJ14 SIVA1 TIMM9 RNF41

Set: STK33 knockdown 96h MCF7
